# VPS4B

Organism: Homo sapiens
Source: Harmonizome dataset CM4AI KOLF21J CRISPRi Gene Perturbation Atlas
Set type: gene perturbation
Association: gene-gene perturbation associations by differential expression of gene A following perturbation of gene B
Measurement: gene expression by RNA-seq

vacuolar protein sorting 4 homolog B (S. cerevisiae). The protein encoded by this gene is a member of the AAA protein family (ATPases associated with diverse cellular activities), and is the homolog of the yeast Vps4 protein. In humans, two paralogs of the yeast protein have been identified. The former share a high degree of aa sequence similarity with each other, and also with yeast Vps4 and mouse Skd1 proteins. Mouse Skd1 (suppressor of K+ transport defect 1) has been shown to be a yeast Vps4 ortholog. Functional studies indicate that both human paralogs associate with the endosomal compartments, and are involved in intracellular protein trafficking, similar to Vps4 protein in yeast. The gene encoding this paralog has been mapped to chromosome 18; the gene for the other resides on chromosome 16. [provided by RefSeq, Jul 2008] (NCBI Entrez Gene Database, 9525)

Increased expression (213):
TRPV6, IP6K3, BTN1A1, ARHGAP30, BTNL9, CFAP61, PPP1R14C, CIITA, SLC9A2, SPDYE2B, LYL1, C20orf202, TBC1D28, ASB9, PITX2, SIM1, FAM153A, FAM216B, ZNF835, MPL, WEE2, TMT1B, TREH, ACP7, KCNA7,
PCDHGB4, TERB1, PLCZ1, EDN1, ACOX2, GFRA3, GSTM5, CNTNAP4, PDIA2, SPINK7, CARD16, OR52A5, PI16, NDRG1, ROPN1, FOXA2, GJB5, SPINK14, SOWAHB, CD69, NLRP10, ATOH8, GCKR, PTGFR, SP7,
ALPK2, MYOM3, RSPO3, SIGLEC7, ADAD2, SIGLEC1, HSD3B1, C6orf58, PAX2, CRYGB, SRL, GPR4, OTOS, FAM13C, MCHR1, ROPN1B, RAX2, BNC1, SPEM1, SPRR2F, STING1, CCDC9B, SPMIP11, SPATA31F3, SPATA31H1,
CIMIP3, H2BK1, MEIOSIN, DNAI7, RAB6D, PRB2, OR52E5, CKM, C4orf17, KASH5, IL12RB1, ATP13A5, FRMD7, ZNF98, ARHGDIB, ADGRG1, SLAMF1, SPATA22, ARL14EPL, KL, CSAG3, BEST3, PGA3, ARMS2, C1QTNF9,
LOC107986837, ITGAD, DEFB107B, CRTAC1, PTGIR, CAMK2A, HAVCR1, SULT2A1, IL36R, POU2AF1, POF1B, CA5A, GML, SMIM22, ATP6V0A4, CCDC154, LRRC46, AKR1B10, RBMXL2, GP5, CCDC27, C2CD4A, TSPAN19, KCNA5, IL26,
CASQ1, OPALIN, CXorf58, CCDC70, EOMES, SOSTDC1, DLX3, ITGA8, CYP26B1, PLA1A, PRPH, CHRNA6, SLCO2B1, NT5DC4, SIGLEC15, TBPL2, KRT13, SERPINC1, NXF2, OR10G4, CD8B, SMCO3, PSORS1C1, GLB1L, RAX,
PRAP1, OR52I2, LST1, PRSS56, SPACA7, RORC, PRSS54, DUOXA1, ANKRD62, PRDM13, TAS2R13, WNT5A, ABTB1, ELMOD1, SRSF3, PGD, NDC80, LIN7A, SYCP1, SYMPK, DNM1L, SEMA4F, EMG1, TMX2, ZNF322,
RCL1, TNFSF4, THAP1, RNF123, NXPE3, EIF4EBP1, SPAAR, MTMR3, RAB22A, RHOXF2, EFCAB5, MUC1, TGFB2, MMP3, KPNA2, APBB1IP, DCAF4L1, TAS2R19, PCDHGA11, DNAJC28, IZUMO4, ZNF329, DCXR, GLIS1, MAD2L1BP,
CEP57L1, TBX19, MTX1, TMTC2, ENSA, NUMA1, NAA60, CDT1, ATPAF1, CEP350, BCAP31, PRKAR1B, ABHD12B

Decreased expression (100):
RASD2, DNAI1, CCNP, FBP1, FAM86B2, SFN, ZMYND10, BBS5, GABRA4, MOGS, MSANTD1, KCTD4, XPOT, UPK3A, FAM181B, RASL10A, RPEL1, NIPSNAP3B, MUC6, MBLAC1, PPM1K, SHOX2, NAT2, MESP1, ZC3H11C,
TRPA1, TTLL13, RAD9B, PRDM6, GOLGA6A, TUBA4B, SCN10A, KLHL6, RUNX1T1, UBAP1, ADGRA2, RIGI, TRIM45, ADCY10, CPNE4, H2BC7, RELT, CAV3, PLS3, GRID1, PCSK9, RAP2C, TNKS, ST3GAL6, MBD3,
ART3, NACAD, ZBTB32, POPDC1, BKGD, ABI2, OR3A2, ZNF528, PRKCQ, ARHGAP19, SNX22, ZNF491, CCDC184, HMX2, MAP10, NCOR2, RHOBTB2, MMP24OS, SLU7, RYR2, TRMO, TIMELESS, TSC22D4, MARVELD1, NBEA,
BCAR1, CALR3, ESPL1, CD9, TADA2B, MXRA8, ABCA1, ATG7, RPS7, MIER3, DAD1, NUDT15, EBPL, ANKIB1, C11orf68, ZBED11, ZNF93, PC, NDUFB1, COX7A2, SCN7A, MBD4, OTULINL, SEMA3F, DBR1
